Gene set: CPC009 HA1E 6H-BRD-K81814927-10.0
Species: Homo sapiens
Database: Enrichr library LINCS L1000 Chem Pert
Set type: genes differentially expressed after treatment with a drug or compound
Resource: https://clue.io/

Up-regulated or higher (106):
REEP4, ECPAS, IFI44L, TGFB2, PPP2R5D, APOBEC3B, ADAM17, NPEPL1, SHTN1, KLHL28, ZNF512B, ASRGL1, DUT, CDK5RAP3, TCF3, DBH, RAP2A, PPIA, LARP1, DTX2, KCNJ12, LILRB3, SASH3, IL6ST, PHC1,
NQO2, P2RY13, GSTM1, RIPOR1, PTPRF, TBC1D1, ADCY9, APOE, LIMK2, CIZ1, CHCHD7, FEN1, LAMB4, ARHGEF6, AKAP13, MOG, APOBEC3A, EIF4B, OR10J1, ITGA8, AK2, RETSAT, RAMP2, IGHM, CD84,
TCF12, PDE4DIP, NR0B1, AFF1, RREB1, CASP1, ADAMTS8, AHCYL2, NR3C2, HTR5A, PRPF18, TMT1A, IL27RA, NR3C1, CLCNKB, ARHGAP19, PRAMEF12, ALMS1, HNF4A, CASQ2, DOCK9, IGF2R, WNT7A, CSF2RA, NUDT7,
PRAMEF11, CNOT3, L1CAM, ERG, ALDOA, CROCCP3, HTR3A, CYP1A2, PTPN22, TERF1, EPS8L2, GJB3, SYNRG, CLEC1B, SLC26A1, LINC00115, OPRM1, RPA1, WSB2, CIB2, DECR2, ASS1, CNOT8, HSP90AA1, AURKA,
ATP6V0A1, NR4A3, IGFALS, PNLIPRP2, CLTA, ZBTB24

Down-regulated or lower (194):
AASS, ABCA6, ABCD2, ABCF2, ACOX3, ADAM11, ADAM17, ADAM22, ADCY2, AGRP, AHNAK, AICDA, AKIRIN2-AS1, AKR1A1, ALX3, AMDHD2, ANGPTL2, ANO1, ANO2, ANXA11, ANXA5, AP3S2, APRT, AQP1, AQP4,
ARHGAP28, ARID3B, ARID5B, ARL4D, ARMC9, ARPC2, ARPP19, ARSD, ARSL, ASXL2, ATP2B4, ATP6AP2, ATXN7L1, BABAM2, BAD, BAP1, BCR, BHLHE40, BHMT, BID, BMP15, BNIP3L, BTG3, C11orf71, C5,
C6orf62, CALM3, CALU, CARMIL1, CASP3, CASP6, CBFB, CCHCR1, CCKBR, CCN2, CCND3, CCNL1, CCR9, CCT8, CD163, CD3G, CD5, CD6, CDC42BPA, CEP135, CEP83, CES3, CHI3L1, CHIC2, CHTOP,
CLDN11, CLEC16A, COA1, COL10A1, COL19A1, COL4A3, COPS7A, CREBBP, CREBZF, CSNK2A1, CSTB, CTF1, CTRL, CYLD, CYP27B1, CYP3A43, CYRIA, DAG1, DAXX, DCAF8, DDIT4, DEGS1, DENND1C, DEPDC5, DHX34,
DLEC1, DMAC2L, DNAJA3, DNALI1, DNASE1L1, DPYSL3, DR1, DUS1L, DUSP3, EED, EGFR, ELAC1, EML3, EVL, FAM13A, FBXL12, FCHSD2, FDFT1, FGFR1, FGFR2, FLAD1, FN1, FOXC2, FOXG1, FTCD,
FUS, FUT3, GADD45A, GALNS, GAPVD1, GET1, GJB1, GNA12, GNAL, GNAS, GPC4, GTF2E2, HCG4B, HDAC6, HDC, HEG1, HEMK1, HLA-DQB1, HOXA2, HROB, ICAM1, IPO9, JADE2, JMJD6, JPT2,
KHDC4, KIF14, KLF9, KLHL21, LIPA, LYRM1, MAP2K5, MAPKAPK2, MNAT1, NNT, NUS1P3, OXA1L, P4HTM, PAXBP1, PHGDH, PPAT, PRCP, PSIP1, PSMD9, PTK2B, RAB3GAP1, RAC2, RAD51C, RALA, RECK,
RPN1, RXYLT1, SH3BP5, SLC25A14, SMNDC1, SORBS3, SPAG7, STAT3, STAT5B, STUB1, SYP, TCERG1, TMCO1, TP53BP1, TWF2, USP6NL, WASHC5, XPO7, ZNF586
